Large-Scale Punctuated Late Evolution GSE63124 1
Homo sapiens, Enrichr library RNAseq Automatic GEO Signatures Human

Study: GSE63124
Set type: genes differentially expressed between conditions of a GEO RNA-seq study

Up-regulated or higher (250):
GRAMD4, ABCA2, SACK1A, OSBP2, NDRG1, JAG1, TPD52L1, SRXN1, TNFRSF11B, XBP1, DEPP1, APOL6, SHISAL1, MAP2, CREB5, OSMR, LIF, P4HA1, ABCC1, MGLL, LAPTM5, EPHX1, CX3CL1, DERL1, ARHGAP42,
LACC1, UBL3, SFN, CD276, IL20RB, AKR1B10, SERPINE2, MUC13, NAMPTP1, NHERF1, SERPINA5, JOSD1, L1CAM, COL4A4, TLN2, KDELR3, ITM2B, RRAS2, IL1R1, ITGA1, CMBL, WARS1, KCNK1, CELSR1, MFGE8,
ZFAND5, DSP, CD81, LITAF, AKR1C2, TRIM16L, PPARA, TNFSF10, ELF3, TUBA1A, SYT12, MAN1A1, PRDX1, STS, EPDR1, NAMPT, TUSC3, GPC1, MYO1E, PLOD1, SEMA3B, CYP4F11, ABCC3, GOLM2, HEATR5A,
ARFGAP3, SEMA4B, MYO15B, DGCR2, SPARC, BTG1, IGSF3, TNFAIP2, BMP1, KIAA1671, COL6A1, TRIB1, P4HA2, CBS, HR, ACSL1, FNDC3B, SREBF1, CDH17, DSG2, GRAMD1B, HSPA1A, FADS2, PHGDH, CLDN1,
PRMT2IP, KLHL4, FN1, ULK1, SLC40A1, PLAT, AK4, SQLE, KIAA0930, GCLC, ETS2, MEGF6, MCAM, PPP2R2C, CIB1, HPCAL1, STING1, F2RL2, PLXND1, JUP, SLC6A6, RBP1, MICALL1, CFB, TXNRD1,
SLC16A3, AKR1C3, PLOD2, C1QTNF6, SUN2, NOTCH3, RNF217, VEGFA, EEF1A2, MISP, SELENOI, RPL9P8, SPPL2A, CARD10, TMEM87A, LRP4, MELTF, SEL1L3, TTYH3, GNE, TBC1D4, B3GNT5, PLSCR4, LAMB3, ADAM17,
ABCB1, RTL6, SLC46A3, CCPG1, KLF13, CYP4F3, CCN3, DDX60, CLMN, TSPO, KCTD12, MED15, APOL1, OSGIN2, SULF2, UGDH, TMOD3, KCNK5, NCOA7, ST3GAL1, AKR1C1, TIMP2, FLRT3, DAPK1, CSRP1,
CDH6, FKBP10, PTGR1, CALB2, CBLB, S100A4, C3, ALDH1A1, RP11-443P15.2, DDIT4, PGD, PYGL, SCAMP2, ASPH, THNSL2, WDR72, TACSTD2, SMAD3, DCAF10, SLC5A3, MIF, TSPAN13, SLC7A5, EPS8L3, RBM47,
ANXA1, SLCO3A1, ANPEP, RHOF, LRP12, NEO1, SLC6A8, SERINC5, SREBF2, CNNM1, PIK3R1, B2M, ADAM10, SLC12A2, MORF4L1, CKB, SCGB3A2, PLXNB2, CHST6, IDH1, PFKFB3, RNF24, FBN1, LYN, DNAJA4,
OSGIN1, TOB1, CYP1B1, GPX3, COMT, VWA1, PLA2R1, TMEM184B, COL12A1, FADS3, GDA, CCL5, GCNT3, INF2, GFPT2, ZFAND6, MICAL3, GLIS2, FURIN, LGALS1, PERP, ANXA2, LOXL2, CAMK2N1, APOL2

Down-regulated or lower (250):
ACER3, ACSL5, ADAMTS15, AFAP1, AFAP1L2, AKAP12, ALDH1A3, ALDH1L1, ALG8, AMOTL1, ANKRD1, ANKRD28, ANTXR2, AP2B1, APBB2, ARHGEF28, ARMC10, ATP6V0E2, AXL, BACE1, BACE2, BAZ1B, BCAP31, BCAT1, BDNF,
BEX3, BMAL2, BMI1, BMP4, BST1, C1GALT1C1, C1orf21, C2CD5, C4BPB, CABLES1, CAPRIN2, CAV1, CCDC80, CCN1, CCT6A, CD44, CD74, CDCA5, CDCP1, CEP170, CEP250, CEP57, CHEK1, CHML, CLMP,
COL5A2, COPS6, CREB3L1, CREB3L2, CRYBG1, CSE1L, CTNNAL1, CUL4B, DBF4, DDAH1, DDX10, DENND5B, DHFR, DKC1, DKK1, DLC1, DNM1L, DNMBP, DOCK1, DPYD, DRAP1, EDIL3, EFNB2, EHD1, EHF,
EIF3M, EIF5A2, EPCAM, ERGIC2, ETS1, F3, FABP3, FAM111A, FAM111B, FAR2, FEN1, FH, FJX1, FLNA, FLNC, FOSL1, FRMD4A, FRMD6, FYN, GALNT5, GAS6, GDI1, GLUD1, GPRC5A, GPRC5B,
GSTO1, HDAC9, HELLS, HHIP, HMGA1, HMGA2, HNRNPUL1, HNRNPUL2, HOXB3, HPRT1, HSD17B10, IGF2BP1, ILDR2, IPO8, IRAK1, IRS1, ITPR2, ITPRID2, KCNJ2, KDM5C, KIF11, KRT7, LAMB1, LAMC2, LAMP2,
LHFPL6, LPCAT2, LTBP2, MAML2, MATN2, MBNL3, MCM7, MCTS1, ME3, MECOM, MEST, MET, MKI67, MMP7, MORC4, MOXD1, MRE11, MT2A, MXRA7, MYH10, MYH15, MYLK, MYO10, MYO6, MYZAP,
NAT10, NCAPD3, NCAPG2, NOC3L, NPAT, NR2F1, NRP2, NT5C2, NTSR1, NUP205, OCRL, OXTR, PACS1, PAICS, PARVA, PCDH7, PCGF5, PDAP1, PDCD11, PDE12, PEG10, PGRMC1, PKP2, PLEK2, PMEPA1,
POLA2, PPARG, PRKAG2, PRKCA, PRKD3, QSER1, QSOX1, RAD18, RESF1, RGS4, RGS5, RIPOR3, ROR1, RPL39, RPL9, RRM1, SAE1, SAMHD1, SATB1, SEMA3A, SEMA3C, SEPTIN11, SERINC2, SF3B2, SHROOM3,
SINHCAF, SIPA1L1, SLC14A1, SLC1A3, SLC25A5, SLC35F2, SLC37A2, SLC37A4, SLF2, SLK, SMARCA1, SMC1A, SMC3, SMPD3, SORL1, SPIN4, SPRY2, SPTLC2, SSRP1, STAG2, STAMBPL1, STK38L, STK4, STRIP2, SYT11,
TAF1D, TBXAS1, TGM2, THAP12, THOC2, THYN1, TINAGL1, TM7SF3, TMEM123, TMEM164, TNIK, TOMM34, TPST1, TRIB2, TRIM44, TRIP6, TSPAN8, UBE3C, VBP1, VCAN, VIPR1, VPS26B, WLS, WWC1, ZNF488
